TAK-901_SNU-423
Homo sapiens, Harmonizome dataset Tahoe Therapeutics Tahoe 100M Perturbation Atlas

TAK-901 perturbation in SNU-423 cell line (Tahoe Therapeutics)

Set type: drug perturbation
Association: gene-drug perturbation associations by differential expression of gene following drug perturbation
Measurement: gene expression by RNA-seq

Increased expression (100):
FTH1 MYH9 RPS6 TRIO EEF2 HSP90AB1 RPS3 HDAC9 KCNMA1 RPS12 VEGFA HSP90AA1 B2M MT2A RPL37A NAV2 NAP1L1 IER3 HSP90B1 TPT1 RPL26 ANXA2 SQSTM1 SOD2 INTS6
SPTBN1 RPL11 NPM1 ZSWIM6 GOLGB1 ENO1 IGFN1 GAPDH RPLP2 FNIP1 ZMIZ1 RPS23 RACK1 DUSP10 RPS8 YBX1 PABPC1 HUWE1 RPS4X MYOF RPS17 SRRM2 GBE1 RPL7 LDHA
RPL23 RAB7A NEDD4L ADM RPL12 EEF1A1 ANKRD1 FLNA SPAG9 RHOBTB3 GOLGA4 AHNAK RPL9 RPS10 ABL2 APLP2 RPL7A AKAP9 RPL19 BRD2 MBNL1 BNIP3 ASPH SPTAN1 PHF3
HNRNPA2B1 MORF4L2 HNRNPH1 RB1CC1 RPL36 KDM3A RPS27A DSTN RPS25 PRRC2C HSPA8 RPS19 DSCAM PPFIBP1 RPS24 APP PRELID2 TRA2A RPL37 PRKDC RPS2 ATXN1 ANKHD1 OPTN ZBTB38

Decreased expression (100):
- TNFAIP3 (TNF alpha induced protein 3)
- NAMPT (nicotinamide phosphoribosyltransferase)
- IGFBP3 (insulin like growth factor binding protein 3)
- GLIS3 (GLIS family zinc finger 3)
- MARCKS (myristoylated alanine rich protein kinase C substrate)
- ZMYND8 (zinc finger MYND-type containing 8)
- PAPPA (pappalysin 1)
- EGR1 (early growth response 1)
- FRMD4A (FERM domain containing 4A)
- SCD (stearoyl-CoA desaturase)
- ABCA1 (ATP binding cassette subfamily A member 1)
- VIM (vimentin)
- EDIL3 (EGF like and discoidin domains 3)
- TPM4 (tropomyosin 4)
- CTSD (cathepsin D)
- HLA-E (major histocompatibility complex, class I, E)
- IQCJ-SCHIP1 (IQCJ-SCHIP1 readthrough)
- EGLN1 (egl-9 family hypoxia inducible factor 1)
- SPARC (secreted protein acidic and cysteine rich)
- RAI14 (retinoic acid induced 14)
- C3 (complement C3)
- RBPJ (recombination signal binding protein for immunoglobulin kappa J region)
- CLMP (CXADR like cell adhesion molecule)
- AKAP12 (A-kinase anchoring protein 12)
- TANC2 (tetratricopeptide repeat, ankyrin repeat and coiled-coil containing 2)
- BASP1 (brain abundant membrane attached signal protein 1)
- COL6A3 (collagen type VI alpha 3 chain)
- COL1A2 (collagen type I alpha 2 chain)
- VCAN (versican)
- FOSL1 (FOS like 1, AP-1 transcription factor subunit)
- P4HA2 (prolyl 4-hydroxylase subunit alpha 2)
- ATP13A3 (ATPase 13A3)
- FN1 (fibronectin 1)
- GRIN2A (glutamate ionotropic receptor NMDA type subunit 2A)
- PGK1 (phosphoglycerate kinase 1)
- LOX (lysyl oxidase)
- RTN4 (reticulon 4)
- IFIT3 (interferon induced protein with tetratricopeptide repeats 3)
- ATP2B1 (ATPase plasma membrane Ca2+ transporting 1)
- SERPINE1 (serpin family E member 1)
- SLC38A1 (solute carrier family 38 member 1)
- SFRP1 (secreted frizzled related protein 1)
- PHLDA1 (pleckstrin homology like domain family A member 1)
- KPNB1 (karyopherin subunit beta 1)
- HLA-A (major histocompatibility complex, class I, A)
- ELL2 (elongation factor for RNA polymerase II 2)
- ADAM12 (ADAM metallopeptidase domain 12)
- NRN1 (neuritin 1)
- SOX5 (SRY-box transcription factor 5)
- CITED2 (Cbp/p300 interacting transactivator with ED-rich tail 2)
- IFIT2 (interferon induced protein with tetratricopeptide repeats 2)
- TAPBP (TAP binding protein)
- NRP1 (neuropilin 1)
- ICAM1 (intercellular adhesion molecule 1)
- SLC35F3 (solute carrier family 35 member F3)
- PTPN12 (protein tyrosine phosphatase non-receptor type 12)
- PRR16 (proline rich 16)
- ZCCHC7 (zinc finger CCHC-type containing 7)
- KHDRBS1 (KH RNA binding domain containing, signal transduction associated 1)
- GNAS (GNAS complex locus)
- BMPR2 (bone morphogenetic protein receptor type 2)
- ZFP36L1 (ZFP36 like 1 zinc finger CCCH-type)
- HLA-B (major histocompatibility complex, class I, B)
- LRRC7 (leucine rich repeat containing 7)
- ZFAND3 (zinc finger AN1-type containing 3)
- TMEM41B (transmembrane protein 41B)
- KRT19 (keratin 19)
- MAML2 (mastermind like transcriptional coactivator 2)
- CNTN6 (contactin 6)
- PHF21A (PHD finger protein 21A)
- GSK3B (glycogen synthase kinase 3 beta)
- SAMD3 (sterile alpha motif domain containing 3)
- ITGB3 (integrin subunit beta 3)
- ARPC2 (actin related protein 2/3 complex subunit 2)
- UGCG (UDP-glucose ceramide glucosyltransferase)
- MT1X (metallothionein 1X)
- CPPED1 (calcineurin like phosphoesterase domain containing 1)
- EFNA5 (ephrin A5)
- P4HB (prolyl 4-hydroxylase subunit beta)
- TMSB10 (thymosin beta 10)
- CASK (calcium/calmodulin dependent serine protein kinase)
- ZBTB2 (zinc finger and BTB domain containing 2)
- CXCL8 (C-X-C motif chemokine ligand 8)
- SLC22A4 (solute carrier family 22 member 4)
- RNF24 (ring finger protein 24)
- OSMR (oncostatin M receptor)
- ETS1 (ETS proto-oncogene 1, transcription factor)
- DLG1 (discs large MAGUK scaffold protein 1)
- IMMP2L (inner mitochondrial membrane peptidase subunit 2)
- S100A6 (S100 calcium binding protein A6)
- IFI6 (interferon alpha inducible protein 6)
- ARL4C (ARF like GTPase 4C)
- ETV6 (ETS variant transcription factor 6)
- DIAPH2 (diaphanous related formin 2)
- NHS (NHS actin remodeling regulator)
- ARFGAP3 (ARF GTPase activating protein 3)
- RIGI (RNA sensor RIG-I)
- EIF2AK2 (eukaryotic translation initiation factor 2 alpha kinase 2)
- AGAP1 (ArfGAP with GTPase domain, ankyrin repeat and PH domain 1)
- THBS1 (thrombospondin 1)
